# Ropivacaine (hydrochloride monohydrate)_SW48

Organism: Homo sapiens
Source: Harmonizome dataset Tahoe Therapeutics Tahoe 100M Perturbation Atlas
Set type: drug perturbation
Association: gene-drug perturbation associations by differential expression of gene following drug perturbation
Measurement: gene expression by RNA-seq

Ropivacaine (hydrochloride monohydrate) perturbation in SW48 cell line (Tahoe Therapeutics)

Increased expression (100):
- LAMC2 (laminin subunit gamma 2)
- EMP1 (epithelial membrane protein 1)
- UBC (ubiquitin C)
- ITGA2 (integrin subunit alpha 2)
- RPS27A (ribosomal protein S27a)
- EEF2 (eukaryotic translation elongation factor 2)
- HMGA2 (high mobility group AT-hook 2)
- AREG (amphiregulin)
- ATXN1 (ataxin 1)
- LMO7 (LIM domain 7)
- DOCK5 (dedicator of cytokinesis 5)
- FHL2 (four and a half LIM domains 2)
- EZR (ezrin)
- PLAUR (plasminogen activator, urokinase receptor)
- SNX9 (sorting nexin 9)
- ITGB1 (integrin subunit beta 1)
- IMMP2L (inner mitochondrial membrane peptidase subunit 2)
- ACTG1 (actin gamma 1)
- AHNAK (AHNAK nucleoprotein)
- LRP8 (LDL receptor related protein 8)
- TPM4 (tropomyosin 4)
- NUP50 (nucleoporin 50)
- LOC112694756 (uncharaterized LOC112694756)
- PDIA4 (protein disulfide isomerase family A member 4)
- SLC12A2 (solute carrier family 12 member 2)
- NCEH1 (neutral cholesterol ester hydrolase 1)
- ITPKC (inositol-trisphosphate 3-kinase C)
- DNAJC5 (DnaJ heat shock protein family (Hsp40) member C5)
- HSP90AB1 (heat shock protein 90 alpha family class B member 1)
- CDCP1 (CUB domain containing protein 1)
- ENO1 (enolase 1)
- ZMYM2 (zinc finger MYM-type containing 2)
- SH3RF2 (SH3 domain containing ring finger 2)
- IGSF9B (immunoglobulin superfamily member 9B)
- SFPQ (splicing factor proline and glutamine rich)
- SORL1 (sortilin related receptor 1)
- PDE4B (phosphodiesterase 4B)
- LPP (LIM domain containing preferred translocation partner in lipoma)
- NPM1 (nucleophosmin 1)
- ARRDC3 (arrestin domain containing 3)
- TSC22D1 (TSC22 domain family member 1)
- CD44 (CD44 molecule (IN blood group))
- ANXA1 (annexin A1)
- SLCO1B3 (solute carrier organic anion transporter family member 1B3)
- EXOC4 (exocyst complex component 4)
- CD36 (CD36 molecule (CD36 blood group))
- NAALADL2 (N-acetylated alpha-linked acidic dipeptidase like 2)
- BCL2L1 (BCL2 like 1)
- PPFIBP1 (PPFIB scaffold protein 1)
- TGFBR2 (transforming growth factor beta receptor 2)
- JUN (Jun proto-oncogene, AP-1 transcription factor subunit)
- FAT1 (FAT atypical cadherin 1)
- CTSB (cathepsin B)
- SET (SET nuclear proto-oncogene)
- RNF43 (ring finger protein 43)
- ARL6IP1 (ARL6 interacting reticulophagy regulator 1)
- PCBP2 (poly(rC) binding protein 2)
- MTUS1 (microtubule associated scaffold protein 1)
- TNRC6B (trinucleotide repeat containing adaptor 6B)
- KCNK1 (potassium two pore domain channel subfamily K member 1)
- KDM4C (lysine demethylase 4C)
- SPATS2L (spermatogenesis associated serine rich 2 like)
- ARHGAP21 (Rho GTPase activating protein 21)
- MACF1 (microtubule actin crosslinking factor 1)
- RTN4 (reticulon 4)
- ELF3 (E74 like ETS transcription factor 3)
- PERP (p53 apoptosis effector related to PMP22)
- ANKLE2 (ankyrin repeat and LEM domain containing 2)
- ANK3 (ankyrin 3)
- ASPH (aspartate beta-hydroxylase)
- ITGA6 (integrin subunit alpha 6)
- FBXL17 (F-box and leucine rich repeat protein 17)
- KDM5C (lysine demethylase 5C)
- XRCC5 (X-ray repair cross complementing 5)
- GIGYF2 (GRB10 interacting GYF protein 2)
- MAN1A1 (mannosidase alpha class 1A member 1)
- PDCD6IP (programmed cell death 6 interacting protein)
- PRKN (parkin RBR E3 ubiquitin protein ligase)
- WRN (WRN RecQ like helicase)
- PTPRN2 (protein tyrosine phosphatase receptor type N2)
- FERMT1 (FERM domain containing kindlin 1)
- PHF14 (PHD finger protein 14)
- HSPA8 (heat shock protein family A (Hsp70) member 8)
- DUSP6 (dual specificity phosphatase 6)
- CAMK2D (calcium/calmodulin dependent protein kinase II delta)
- ITPRID2 (ITPR interacting domain containing 2)
- AKAP9 (A-kinase anchoring protein 9)
- WASHC4 (WASH complex subunit 4)
- ARRDC4 (arrestin domain containing 4)
- UGGT2 (UDP-glucose glycoprotein glucosyltransferase 2)
- GPRC5A (G protein-coupled receptor class C group 5 member A)
- TRIB1 (tribbles pseudokinase 1)
- SGMS2 (sphingomyelin synthase 2)
- APLP2 (amyloid beta precursor like protein 2)
- SIPA1L1 (signal induced proliferation associated 1 like 1)
- PPP1R12A (protein phosphatase 1 regulatory subunit 12A)
- WDPCP (WD repeat containing planar cell polarity effector)
- AKAP13 (A-kinase anchoring protein 13)
- USP6NL (USP6 N-terminal like)
- SPG11 (SPG11 vesicle trafficking associated, spatacsin)

Decreased expression (100):
PTMA, RPS6, RPL35A, EGR1, GAPDH, RPL34, HSP90AA1, HSPD1, RPS19, PABPC1, RPLP1, FRAS1, RCOR1, MKI67, KRT18, RPS2, RPS24, PARD3, RPLP2, HILPDA, CENPF, IGFBP3, MGAT5, RPL11, RPS13,
TPT1, SCD, RPL31, LMNA, RPS11, CD55, COG5, CUX1, SYNE2, PPP2R2A, RPL19, IARS1, KPNB1, ZFP36L1, HDAC2, FTH1, IER3, BRD2, SGPP2, PKM, EIF3A, RPL32, BIRC3, HNRNPA2B1, ERO1A,
EPRS1, RPL5, RPS8, MAP4, RPS14, NCOR1, RPS21, RPL36, RPL3, CDPF1, FOXK1, MATR3, RPS25, RPL27A, PACS1, BAMBI, TAS2R14, CBX3, GARS1, SBF2, FLOT1, CLIP2, EEF1A1, EIF3E, TAF1D,
ANKRD11, MTHFD1L, BPTF, COPB1, PA2G4, RREB1, ANK2, CNOT1, RBM39, TUBB, CDC42BPB, ABR, RPS15, SIK3, VSNL1, HLA-A, PFN1, KRT8, AGAP1, GSTP1, MARK3, TAF15, YLPM1, TRA2A, RBPJ
